methyl-fasudil
Homo sapiens, Harmonizome dataset LINCS L1000 CMAP Chemical Perturbation Consensus Signatures

Set type: small molecule perturbation
Association: gene-small molecule associations by differential expression of gene following small molecule perturbation
Measurement: gene expression by L1000 assay

Increased expression (4):
- CHEK1 (checkpoint kinase 1)
- TGFB3 (transforming growth factor beta 3)
- CPNE3 (copine 3)
- MRPL20 (mitochondrial ribosomal protein L20)

Decreased expression (1):
- RALB (RAS like proto-oncogene B)
